# Mdux Dux4 Mervl Hervl GSE85627 2

Organism: Mus musculus
Source: Enrichr library RNAseq Automatic GEO Signatures Mouse
Set type: genes differentially expressed between conditions of a GEO RNA-seq study

Up-regulated or higher (250):
8030474K03Rik A2m Aak1 Abitram AC152063.15 Acsf2 Acss1 Adam19 Adgrl3 Afap1 Aire Ak4 Anxa2 Aqp3 Arhgap21 Arl14epl Armh4 Atf7 Atg13 Atn1 Atp6v0c-ps2 Atxn2l Aurkc AW549877 B430203G13Rik
B4galt6 Baz2a BC005537 BC024978 BC035947 BC048502 Bhlhe40 Bnip3 Brd10 Brd4 Camk1d Cd84 Clybl Col20a1 Copz2 Cpeb2 Cramp1 Crebrf Crtac1 Crtc2 Ctdnep1 Ctns Cxcl15 Dazl Ddx3y
Dmpk Dner Dock6 Dppa5a Dusp1 Dvl3 Eif2s3y Eif4ebp2 Elmo1 Ep300 Ep400 Eps8l2 Ero1a Etl4 Etnk1 Fabp3 Fam162a Fbrs Fn1 Frs2 Fuca2 Fxyd6 Gabarapl1 Gigyf1 Gm10123
Gm10171 Gm10443 Gm12191 Gm12338 Gm12481 Gm15387 GM15662 Gm2128 Gm21742 Gm21748 GM21860 Gm2a Gm4332 Gm5537 Gm5641 Got1l1 Gprc5a Grin1 Hspb8 Hspg2 Ifi30 Ino80d Ist1 Kdm6b Klf3
Kmt2a Kmt2d Ldhb Lrif1 Lrrc15 Lrrc31 Marf1 Mbd6 Mbnl2 Med12l Mga Mid1 Mnt Mobp Mroh2a Mrpl23-ps1 Mrtfb mt-Atp8 mt-Co2 mt-Nd4 mt-Nd4l Mt2 Myadm Myh7b Nabp1
Ndrg1 Ndrg2 Nid1 Ostf1 P4ha1 Patl1 Patl2 Pdpn Pfkfb2 Pfkp Pgam1-ps2 Pgk1 Pgm2 Phaf1 Phc3 Pim1 Pla2g4c Plagl1 Plagl2 Plekhh1 Plin2 Pogz Polr2a Pom121 Prdm1
Prelid2 Prex1 Proser1 Prr12 Prrc1 Prrc2a Ptpn23 Pwwp4a Pygl R3hdm2 Rai14 Rasgef1a Rell1 Rere Rhbdd1 Ripor1 Rnf10 Rnf44 RP24-313C11.3 Rpl15-ps2 Rpl15-ps6 Rpl22l1 Rpl27-ps3 Rpl3-ps1 Rpl31-ps8
Rpl35 Rpl37 Rps12 Rps27rt Rragc S100a1 S100a13 Scpep1 Scube3 Sdc4 Sec24b Serinc5 Spic Setd1a Sap130 Slc12a7 Slc16a3 Slc36a1 Slc38a9 Slc9a1 Smg1 Snhg11 Srcap Srebf2 Srgap3
Srrm2 St6galnac3 St8sia1 Stk40 Tbc1d9 Tcf7l1 Tcte2 Tead1 Tgds Tgoln1 Tinagl1 Tmem184b Tmem39a Tollip Tpp1 Trmt112-ps2 Uba1y Uba52rt Ubap2 Uhmk1 Ulk1 Urgcp Uty Vamp2 Vegfa
Wasf2 Wfdc2 Wipf2 Wiz Wnk1 Wsb1 Xlr3a Xlr3b Xlr3c Xlr4a Xlr4b Xlr5a Ylpm1 Zbtb34 Zbtb7a Zc3h11a Zdhhc9 Zfhx2 Zfp395 Zfp59 Zfp708 Zfy1 Zmat3 Zmiz2 Zyg11a

Down-regulated or lower (250):
5730507C01Rik, AC132444.6, Actb, Adam23, Ahcy, Ak1, Akr1b1, Alyreffm13, Alyreffm14, Alyreffm15, Alyreffm16, Alyreffm17, Ap2m1-ps, Arhgef40, Baiap2, Bloc1s2-ps, Btg3, Cbx3-ps6, Ccdc107, Ccnd1, Ccne1, Cdk2ap1, Cdk2ap1rt, Churc1, Cirbp,
Clns1a, Cltb, Cwc22rt1, Cwc22rt2, Cwc22rt4, Cwc22rt5, Cwc22rt6, Cwc22rt7, D16Ertd472e, Ddx27, Def6, Dio3, Dis3, Dnmt3b, Dyrk3, Eif1ad13, Eif1ad3, Eif1ad7, Eif1ad8, Eif4a-ps4, Eif4a3l1, Eif4a3l2, Eif5al3-ps, Eme1, Enox1,
Ets2, Etv1, F2r, Fst, Fstl1, Gart, Gbx2, Gdf3, Glrb, Glul, Gm10182, Gm10323, Gm10356, GM11518, Gm12183, Gm12435, Gm12696, Gm13135, Gm13136, Gm13365, Gm13690, Gm14017, Gm14176, Gm15427, Gm15452,
Gm15542, Gm18588, Gm20479, GM20503, Gm20509, Gm20657, GM20678, Gm21244, GM21293, Gm21596, GM21750, Gm28437, Gm28539, Gm3436, Gm3470, Gm3508, Gm35106, Gm42669, Gm4374, Gm44715, Gm45038, Gm4971, Gm5148, Gm5288, Gm5575,
Gm5620, Gm5687, Gm5776, Gm5939, Gm6123, Gm6158, Gm6445, Gm6750, Gm6982, Gm8355, Gm8797, Gm8935, Gm9022, Gm9794, Gm9892, H1f1, H1f2, H1f3, H1f4, H1f5, H2-M5, H2ac1, H2ac11, H2ac13, H2ac15,
H2ac20, H2ac23, H2ac25, H2ac5-ps, H2ac6, H2ax, H2bc18, H3c2, H3c8, H4c1, H4c14, H4c17, H4c2, H4c4, H4c8, Hdac1-ps, Hddc3, Hexd, HIST1H2AP, Hmgb1, Hnrnpl, Hspa8, Inhbb, Irx2, Itpk1,
Kansl2-ps, Kbtbd11, Lin28a, Mest, Mkrn1, Mplkipl1, Mrpl23, Mrpl39, Msantd5f3, Mtcl1, Mtcl3, Myo1f, Nefh, Nefl, Ngfr, Niban2, Nkx6-2, Nphs1, Nt5e, Ntn1, Odc1, Or51ab3, Pakap, Pcolce2, Pibf1,
Pkp4, Plekha3, Plk2, Pnp, Pola1, Pop1, Ppa1, Prkn, Prpf31, Rigi, RP23-179K7.3, RP24-351P7.8, Rpl23a-ps3, Rpl29, Rpl3, Rpl30-ps9, Rpl35rt, Rpl36-ps12, Rpl37rt, Rpl5, Rplp0, Rplp0-ps1, Rps13, Rps15a-ps5, Rps15a-ps7,
Rps2-ps6, Rps25-ps1, Rps3a1, Rps3a3, Rps6-ps4, Rpsa-ps10, Rtkn, Ruvbl1, Sap18, She, Slc25a20, Slc5a1, Snf8, Spaar, Spesp1, Spint1, Sumo3, Taf9, Tapbpl, Tcea3, Tcstv1b, Tcstv2b, Tcstv5a, Tdpoz4, Tgm1,
Tma7, Tmc5, Tmem72, Tnfrsf22, Trh, Trim2, Ttn, Tuba1a, Tubgcp2, Uba2, Uchl3, Unc13d, Vamp3, Vim, Wdr46, Zbtb45, Zfp1009, Zfp488, Zfp982, Zfp986, Zfp989, Zscan4a, Zscan4c, Zscan4d, Zscan4f

Study: GSE85627
